Organism: Homo sapiens
Source: Harmonizome dataset LINCS L1000 CMAP CRISPR Knockout Consensus Signatures
Set type: gene perturbation
Association: gene-gene associations by differential expression of gene A following perturbation of gene B
Measurement: gene expression by L1000 assay

Increased expression (250):
PAK1, ENO2, DPYD, CHI3L1, CD2, USP7, HMGB2, CPVL, HNMT, GSTA4, DCK, CD8A, NUSAP1, CCNB1, SDHAF3, CDKN3, CCNA2, POLE2, PTTG1, CXCL9, JCHAIN, POLG2, CXCL10, SELL, TMEM14A,
TIMM22, A2M, MNDA, SRSF1, ECI2, DEK, TRIB2, GLO1, SNX10, THAP12, PSMD10, IGFBP2, TMEM38B, CD3D, CNN3, LYZ, DLGAP5, PEX2, SMYD2, ANP32E, ITGAE, NELL2, GGH, RAD23B, COMMD10,
LCP2, TSPAN7, GNAQ, MEN1, FGL2, CLNS1A, CCR5, GAP43, TRMT5, UBE2E3, ESD, TSPAN6, GSTO1, GPR65, NUCKS1, TOM1L1, COPS4, AKR7A2, TMEM14B, ID4, PCLAF, AP1S2, MAT2B, GLRX5, PSRC1,
ALG8, EVI2A, IL2RB, FAM216A, TAF9B, PECR, SUMO3, RPRD1A, SERPINF1, FCN1, FLOT1, NR2F1, PRKCA, MOCS2, LGALS3, PKIA, MTERF3, NTS, KIF20A, GIMAP6, PNMA1, CASP1, CDKN2C, CD48, HSD17B8,
CDH3, SEC23A, SDHD, SELENOP, NARS2, RPS5, SAMSN1, LGALS13, H2AZ1, GEMIN2, SKP1, CDH1, MDFIC, CP, KLHDC3, UBL3, PLGRKT, PBK, CALD1, BIN2, LSM2, GPM6A, S100A10, TPGS2, ADK,
RNF14, RAB27A, GZMA, GZMB, FABP7, BEX1, FCGBP, MAPKAPK5-AS1, REEP5, DCXR, NUDT6, MAD2L1, NCK1, SOCS5, HMGN2, DIRAS3, MS4A6A, GCA, GIMAP5, CD14, CDK1, TMEM230, TOX, HMMR, FCER1G,
IGFBP5, RGS4, PIGC, HLTF, POT1, CYBRD1, ITGB3BP, ELP5, GATM, ANKRD46, RFC3, GPR183, SLC37A4, ATP5F1C, BCHE, UQCRC2, FAM162A, KCTD12, CSRP3, FCGR2B, PTPN22, NME4, RCN2, SLAMF7, SPTSSA,
PRF1, ITGAL, MMP12, CHPT1, PTGER3, ATP6V1B2, STMN1, SSR1, UBE2N, RNASE6, RMI1, AKT3, VEGFA, NREP, ZBED8, TMED7, CGRRF1, PGAM1, CCR7, NUDT21, DCUN1D4, LCK, SGPP1, PPP2R5C, C9orf40,
YEATS4, GZMH, ANXA5, CDCA4, CCDC85B, PDSS1, SCD, GATA6, AMDHD2, RFC4, TMEM106C, SGMS1, SELENOF, DET1, RSL24D1, ADRA2A, SYBU, LAIR2, NEK2, PER3, STEAP1, ARPC5, MAP2K6, RAB4A, COLEC12,
DHFR, VRK1, TMPO, AZI2, TNC, SLC25A15, ACTA2, HMGN4, EXOSC8, CD36, ANG, KLRB1, REG1A, SPARCL1, PPP3CB, INSIG1, PPT1, CAPZB, EXOC5, RCHY1, AZIN1, PJA2, CNIH1, RTN1, KIFAP3

Decreased expression (249):
MAP7, SIK1, HSPA1A, CRYAB, SPOCK1, MGLL, AQP3, IPO13, CDKN1A, MAGEA3, HSPB8, RND3, SGK1, HMOX1, TFPI2, BIN1, ECM1, CYB5R2, EIF5A, PELI1, FABP4, RABEP2, JMJD6, ISG20, MN1,
PERP, PFKFB3, DNMT3A, CEACAM5, CEACAM6, OSBPL10, ACKR3, IER5, MT1X, KRT23, TGFA, DUSP5, SPRR3, GSTP1, AMIGO2, AQP1, CASP2, AKR1C1, BMP2, PROM1, KRT7, EZR, DNAJB2, TRIM29, AKR1C2,
TNFAIP3, TUFT1, BICC1, MTUS1, TUBA4A, DNAJA3, KIAA0930, MVP, S100P, HSPH1, JUP, AMOTL2, SLCO3A1, SLC38A1, BTG2, AZGP1, MTCL1, ATF3, GAREM1, DLK1, TCIM, MX1, MT1M, HOXC10, NNMT,
TPD52L1, PXDN, GOLGB1, RBPMS, DOCK9, QPCT, ZC3H12A, CCND3, PIP, FBXW12, RYBP, EFNA1, KLK11, TTC39A, FILIP1L, ZNF160, TNIP1, TACC2, DDX21, PARP12, KRT14, UBAP2, TACSTD2, HOMER3, FOSB,
POLR2D, PTHLH, HOXC6, ADCY9, SLC12A2, ZNF721, ITSN2, NOTCH2NLA, CRISP3, EHD3, GPNMB, RASSF2, IFI6, FOXO1, MKNK2, SPINT1, DRAM1, DNAJB1, SLPI, KANK1, TNFRSF21, GNG11, HAUS2, IGF1R, LYPD3,
CUX1, HMGCS2, COL4A3, SCUBE2, CA12, P4HA2, SLC2A6, NPAS2, SCGB1D2, FBLN2, TRIB1, CSRP2, COBL, RRAGC, DEPTOR, SYNE1, MYO6, AKR1B1, PRKCSH, PXDC1, RRBP1, MICAL1, PHLDA3, HIP1R, GPRC5A,
RRAGD, INSR, TNFRSF10B, KRT17, FN1, UCP2, CRCT1, HSPA8, GULP1, CCN2, MBD1, ELOVL1, GUCY1A1, ABLIM1, APOL1, SLC30A1, MT1F, ALDH8A1, PLAAT3, APOD, KLF11, DEFB1, PRKD2, TSPAN1, EIF2S3,
KCNJ15, LPAR1, CARD10, LIMCH1, DTX4, CYP27B1, ATP8B1, ZNF611, MALL, KCNJ16, IL1R1, FHL2, RAB11FIP1, EPS8L2, FADS3, SDC4, AREG, WWC1, HSPA6, RFTN1, TULP4, KLHL24, ANKRD11, MSMB, C2CD2,
SCGB2A1, G0S2, OFD1, SASH1, BAZ2B, PPP1R15A, HEATR1, AKAP12, ADGRG6, PRAME, MCM2, LAMP1, ZMYND8, PLXNB2, MYO1E, PABPC4, PAX5, SLC31A2, SPATA20, CD19, CPB1, UPK1B, EPHA2, IGF2R, SIRPA,
ACAA1, RETREG1, DAB2, COL16A1, EIF6, LAMC2, FLII, DUSP4, ENTPD3, ZBTB20, IRF7, STX3, PLIN2, TAP1, NT5E, PLEKHM1, RHOD, EIF5B, ADRM1, IGFBP6, STK32B, INAVA, FOXJ3, BMP6

Gene set: TRIM54
tripartite motif containing 54. The protein encoded by this gene contains a RING finger motif and is highly similar to the ring finger proteins RNF28/MURF1 and RNF29/MURF2. In vitro studies demonstrated that this protein, RNF28, and RNF29 form heterodimers, which may be important for the regulation of titin kinase and microtubule-dependent signal pathways in striated muscles. Alternatively spliced transcript variants encoding distinct isoforms have been reported. [provided by RefSeq, Jul 2008] (NCBI Entrez Gene Database, 57159)
Link: https://ncbi.nlm.nih.gov/gene/57159
